# Immature Parp1Cko Parp2Cko Corresponding GSE145755 1

Organism: Mus musculus
Source: Enrichr library RNAseq Automatic GEO Signatures Mouse
Set type: genes differentially expressed between conditions of a GEO RNA-seq study

Up-regulated or higher (250):
1700030K09Rik, A830005F24Rik, Adgrl4, Akt3, Alox5, Angptl3, Anp32a, Aqp7, Aurka, BC035947, Bclaf1, Bhlhb9, Birc5, Bivm, Bmi1, Bms1, Bora, Brd8, Brd9, Btbd7, Btg1, Bzw2, Cacybp, Ccar1, Ccdc112,
Ccdc18, Ccdc66, Ccdc77, Ccnc, Ccnjl, Cd47, Cdca2, Cep83, Cetn2, Cetn3, Cfdp1, Chi3l1, Chml, Chordc1, Chst11, Cip2a, Cntd1, Commd2, Cops2, Cox7c-ps1, Cpox, Cst7, Cxcl2, Cxcl3, Cyp51,
Dbf4, Depdc1a, Det1, Dkc1, Dlgap5, Dnajc17, Dnajc21, Dnttip2, Dusp1, Egr1, Eif2s3x, Eif3e, Elovl5, Exosc1, Exosc8, Eya1, Fam167a, Fam199x, Fcho1, Fh1, Fkbp3, Fos, Fosb, Gal3st2c, Gm10177,
Gm10273, Gm10288, GM10717, Gm11196, Gm13237, Gm13622, Gm13772, Gm13835, Gm15452, Gm20657, Gm21596, Gm2606, Gm45140, Gm5931, Gm6136, Gm6863, Gm8337, Gm9795, Gm9892, Gmfg, Gpbp1, Gpr34, Gtf2e2, H1f2, H2bc23,
H3f3b, H4c9, Hat1, Hdac9, Hirip3, Hmgb2, Hmgn5, Hmmr, Hnrnpa3, Hrh1, Hsd17b7, Hspa4l, Idi1, Ier2, Il12rb2, Ing2, Insig1, Katnb1, Kcnh7, Khdrbs1, Kif15, Kif20a, Kif23, Kiz, Lactb,
Llph, Llph-ps2, Lmnb1, Ly6c2, Ly6g5b, Lyz2, Med30, Mef2c, Mgam, Mix23, Mlf1, Mn1, Mnat1, Mgat2, Mphosph10, Mrgpra2b, Mrpl32, Mrpl35, Ncapg, Nedd9, Nop14, Nop58, Npm1, Nrip1, Nsdhl,
Nsg1, Nsmce1, Nsrp1, Nup88, Nusap1, Lnpk, Or5au1, Otud1, Padi2, Pan3, Parp2, Parpbp, Pbdc1, Pcf11, Pclaf, Pigw, Pilrb2, Pinx1, Poglut2, Polr3gl, Ppid, Ppig, Ppp1cb, Ppp1r15a, Ppp2r2d, Prex2,
Prg4, Prpf40a, Psma5, Psmc6, Ptpn2, Rabl2, Rbm17, Rbmxl1, Rgs1, Rgs18, Riok1, Zfp36, RP24-447D19.3, Rpf2, Rpl30-ps9, Rpl35rt, Rpl36a-ps3, Rps12-ps9, Rps15a-ps7, Rps2-ps10, Rps23-ps2, Rps25-ps1, Rrp15, Sarnp, Scfd1,
Selenok-ps8, Serpinb1a, Sfpq, Sgo1, Sigirr, Six5, Slc39a10, Slc4a11, Slitrk2, Smarca5, Smc1a, Smc2, Smc3, Smc4, Snrpd1, Snrpd3, Spag5, Ssb, Ssbp1, Stap2, Taf1d, Tagap, Tceal9, Tex14, Thap2,
Timm21, Tpx2, Trip13, Trmt6, Tubd1, Txlng, Uba52rt, Ubash3a, Ubb-ps, Ube2n, Ube3d, Uchl5, Upf3b, Vamp7, Vps29, Wfdc21, Xpa, Xtbd1, Zcchc10, Zfp358, Zfp59, Zfp800, Zfp940, Zmpste24

Down-regulated or lower (250):
2310011J03Rik, 3830403N18Rik, 4933430I17Rik, A630010A05Rik, AA414768, Abca9, Abhd16a, Acvr1b, Adcy2, Adgre1, Adgrg6, Adissp, Afap1, Ago3, Agrn, Ahcyl2, AI464131, Akr1a1, Alkbh6, Aqp11, Arel1, Arf3, Arhgef10l, Arhgef37, Atp13a2,
Atp13a3, Atp6v0c-ps1, Atp7a, B4galt2, BC100451, Bloc1s4, Cacna1d, Cadm1, Calr3, Caskin2, Castor2, Ccdc85b, Ccdc9, Cd22, Cd37, Cd84, Celsr3, Cenpb, Cep104, Cers6, Chmp1a, Chst14, Clec10a, Clmp, Clstn1,
Cnnm4, Coa6, Commd7, Coq10a, Coq7, Cpeb3, Ctnnd1, Dbndd2, Dlec1, Dnajb12, Dusp23, Dusp4, Ecm1, Eid2b, Eif2b2, Emc10, Ephb6, Eya4, F8, Fam174a, Fam219a, Fam221a, Fam53c, Fbxl15, Fbxw19,
Fbxw9, Fgf11, Ficd, Fndc3b, Folr2, Fth1, G430049J08Rik, Galnt2, Gamt, Garin5a, Gdpd1, Gm10036, Gm10193, Gm10521, Gm12366, Gm13204, Gm14300, Gm1818, Gm20479, Gm20605, Gm43442, Gm45105, Gm7902, Gm8520, Gnas,
Gns, Grcc10, Gypa, Gypc, H2-D1, H2ac19, H6pd, Hps1, Ifnar1, Il6ra, Inppl1, Ipo13, Itm2c, Itpripl2, Kctd10, Kdg4-ps1, Kif1b, Kifc3, Klra2, L3hypdh, Lamp1, Leprot, Lgmn, Lima1, Lmbrd1,
Lrp5, Lyz1, Lzts3, Map9, Matn3, Mdga1, Mmp27, Mpp2, Msh5, Mycbpap, Ncstn, Necap2, Nfkbib, Nkx2-1, Nlgn2, Nlgn3, Cnp, Nptn, Nudt14, Oaz1, Oxld1, Pcbp3, Pcbp4, Pcdhgc3, Pcp4l1,
Pdlim4, Pheta1, Pik3r2, Pla2g7, Pld6, Plekha5, Plekhm2, Plpp1, Ppp1r3e, Prpf40b, Prrg2, Ptgr1, Ptk2, Ptpra, Pxk, Rab31, Rab39a, Rab6b, Rabac1, Rassf2, Rbfox2, Rbm42, Rbpj-ps3, Rdh9, Ric3,
Rin1, Rpl30-ps3, Rubcn, Sbf2, Sec61g, Sel1l3, Shisa4, Siglec1, Slamf7, Slc12a4, Slc12a9, Slc15a3, Slc25a30, Slc45a1, Slc48a1, Slc66a2, Slco2a1, Slfn5, Slit1, Smpdl3a, Sntb2, Xdh, Spta1, St6galnac6, Stbd1,
Stimate, Stoml1, Stradb, Sult1a1, Sumf2, Syngr1, Syp, Tapbpl, Tedc1, Timm10b, Timm22, Timm23, Tle5, Tmcc2, Tmem106a, Tmem265, Tmem59, Tmem65, Tnk2, Tnr, Tns4, Trim11, Trp53bp2, Tspan17, Tspo,
Tyw3, Unc5b, Uqcc1, Uqcrq, Usp19, Vapb, Vdr, Vps18, Vxn, Wdr13, Wdr54, Wdr72, Whr1, Xylt2, Zbtb4, Zdhhc8, Zfp345, Zfp346, Zfp516, Zfp541, Zfp668, Zfp982, Zfp991, Znfx1, Znhit2

Study: GSE145755
